Set: CPC006 PC3 24H-px12-30.0
Species: Homo sapiens
Database: Enrichr library LINCS L1000 Chem Pert
Set type: genes differentially expressed after treatment with a drug or compound
Resource: https://clue.io/

Up-regulated or higher (22):
- ANXA11 (annexin A11)
- ME2 (malic enzyme 2)
- PHKB (phosphorylase kinase regulatory subunit beta)
- DYNLT1 (dynein light chain Tctex-type 1)
- PPP2R5D (protein phosphatase 2 regulatory subunit B'delta)
- TSKU (tsukushi, small leucine rich proteoglycan)
- GDI2 (GDP dissociation inhibitor 2)
- GOLGB1 (golgin B1)
- OXCT1 (3-oxoacid CoA-transferase 1)
- TBXA2R (thromboxane A2 receptor)
- CACNG5 (calcium voltage-gated channel auxiliary subunit gamma 5)
- HOMER2 (homer scaffold protein 2)
- PWP1 (PWP1 homolog, endonuclein)
- PLXDC1 (plexin domain containing 1)
- ZNF512B (zinc finger protein 512B)
- EMC7 (ER membrane protein complex subunit 7)
- TGFB2 (transforming growth factor beta 2)
- UBE2C (ubiquitin conjugating enzyme E2 C)
- CROCC (ciliary rootlet coiled-coil, rootletin)
- PDHX (pyruvate dehydrogenase complex component X)
- ERG (ETS transcription factor ERG)
- SMNDC1 (survival motor neuron domain containing 1)

Down-regulated or lower (37):
TRIM2, LSR, DDX3X, ASTN1, DUSP3, IGSF3, GALNT1, CA4, TARBP1, METTL4, ASS1, DPF2, PAFAH1B3, CRISP3, ERBB2, ATF4, KCND3, ADGRB1, RUVBL1, HDAC6, ABHD6, AP2B1, HFE, CMKLR1, KCNK5,
CPNE6, FOLH1, TSPAN3, NOC2L, TOR1A, AGER, MAPKAPK2, RPAP1, DR1, INHBE, GOLPH3, TCF12
